# GPR174 knockdown 96h A375

Organism: Homo sapiens
Source: Enrichr library L1000 Kinase and GPCR Perturbations
Set type: genes differentially expressed after knockdown, knockout, mutation or overexpression of the named gene
Resource: https://clue.io/

Up-regulated or higher (300):
ABCC9, ACADL, ADAMTS6, ADGRE2, AFDN, AGAP1, AHSA1, AIRE, AKAP11, APAF1, APC2, ASIP, ATF5, ATP8B3, ATXN2, ATXN3, BAIAP3, BCL2L13, BEGAIN, BLTP3B, BRCC3, BRME1, BRSK2, BTN2A2, C1QL1,
C2CD2, C5AR2, CACNA2D1, CALCRL, CCDC134, CCDC40, CCDC90B, CDH15, CEACAM3, CEP164, CEP41, CEP83, CFAP410, CFAP44, CGRRF1, CHAT, CHIT1, CHRM2, CHRM4, CHRND, CLCN4, CLSPN, CNGA3, CNTN2, CNTRL,
CRX, CRYBB2, CRYGA, CSF2RA, CSF3, CTAGE9, CXCR5, CXXC4, CYBB, DCX, DDR1, DDR1-DT, DDX23, DGCR5, DHX34, DNAJB2, DOCK6, DOT1L, DRD2, DRD4, DRICH1, DTNB, EDN3, EEF1AKMT2, EFNA2,
EHMT1, EIF4A3, EML2, EMP2, EMSY, EPB41L4A, EPCIP, EPHA5, ESRRB, ETS1, ETV3, FAIM, FAM153A, FAM182B, FAM20B, FAM76A, FEZF2, FGD1, FGF22, FOXE3, FRMPD1, FUT3, GABRR1, GART, GBX1,
GEMIN8, GGT5, GNAI1, GOLGA8G, GOT1, GPR183, GPR31, GPR68, GPR75, GPRC5D, GRIK3, GTF2F2, H2AC15, H4C7, HEATR6, HESX1, HEXB, HEY1, HHLA2, HNF4A, HOXB8, HOXD9, HRC, HSP90AA1, HYDIN,
IFT56, IGHMBP2, IL36R, ILRUN, INHBA, INTS1, ITGA2, JAK3, KCNH1, KCNH6, KCNK13, KCNQ2, KCNQ4, KCTD5, KIF1A, KIF25-AS1, KIR2DL3, KIR3DS1, KISS1, KLF17P1, KLF2, KLF4, KLHL1, KMT2D, KRT12,
KXD1, LARP6, LCN1, LIN7B, LOC100129648, LOC100130354, LOC100170939, LOC100288594, LOC647070, LOC729799, LYRM9, LZTS1, MAGIX, MAMLD1, MAP1LC3B, MAPK4, MAPK8, MARCHF3, MBL1P, MEAK7, MED13L, MED9, MEGF8, MLL4, MLLT1,
MMACHC, MMADHC, MMP17, MRPL41, MTAP, MTHFR, MTNR1B, MX1, MYBPC2, MYH15, MYH7, NDOR1, NDUFA8, NEU2, NEU3, NPC1, NPFF, NRDE2, NTN3, OBSCN, OPN1SW, ORC3, OTOR, P2RY4, PAPPA2,
PAX1, PAX8, PCDH1, PDPR, PHLPP1, PIH1D1, PIK3R2, PIP4K2C, PITPNM3, PLEKHB2, PLEKHH3, PLLP, PLXNA3, POLR2J4, POM121L2, POMT1, PRKCG, PRLH, PRND, PROC, PROZ, PSEN1, PTGER1, PTPN21, PXN,
RAB27B, RAB6A, RAD52, RALGDS, RAPGEF3, RBPJL, REX1BD, RGS14, RIMS2, RSAD2, RSPH6A, S1PR5, SARDH, SATB2, SCARF1, SCIN, SEC14L4, SH3TC2, SIKE1, SIM2, SIX5, SLC12A3, SLC22A14, SLC25A24, SLC26A1,
SLC38A7, SLC4A5, SLC6A7, SLC9A1, SMAP1, SOX1, SOX14, SSTR3, STAM2, STOML1, STRN, SUPT7L, SYT12, TAAR2, TAF6L, TAL1, TANC2, TAS2R14, TBC1D30, TBL1Y, TDRD12, THAP11, THPO, TM9SF4, TNFRSF4,
TP53I11, TPMT, TREX2, TRPC2, TTLL5, USP13, USP6, WDR46, WNT1, XIAP, XPNPEP3, XRCC2, ZBTB32, ZBTB7C, ZFPL1, ZFR2, ZNF135, ZNF189, ZNF205-AS1, ZNF343, ZNF510, ZNF556, ZNF562, ZNF771, ZNF839

Down-regulated or lower (300):
ABRAXAS2, ACTR1B, ADAM10, ADAR, ADPGK, ADSL, AMIGO2, ANKZF1, APBA1, APOL6, ARFRP1, ARL4D, ARMCX5, ATAD5, ATG16L1, ATOSB, AUNIP, AURKB, BABAM1, BBIP1, BCAS2, BDH1, BORCS8, BRINP2, BTBD2,
BUB1, C11orf58, C13ORF41, C1orf159, C1orf174, C3, CACYBP, CAMK2G, CAPZB, CBX8, CCDC106, CCDC28A, CCDC28B, CCL22, CCN3, CCNT2, CCS, CCT8L2, CDH18, CDK2, CDR2L, CENPS, CHPF2, CHRNA5, CMA1,
COASY, COL19A1, CORO7, CPA2, CPS1-IT1, CRYGC, CWF19L1, DALRD3, DCTN6, DDX28, DDX47, DENND1A, DNA2, DNAJB12, DNAJC9, DNASE1L1, DNM1, DOLPP1, DPH2, DVL1, DYNC1LI1, E2F2, EBLN2, EMID1, ENSA,
ENTPD7, EPS8, ERP44, EXOC6B, F10, F12, FAM174C, FAM193B, FANCG, FASTK, FBXO5, FBXO9, FGB, FGF6, FOXJ2, FUT5, FZR1, GABPB1, GATA3, GBA1LP, GET3, GLE1, GNAS, GNAT3, GNPAT,
GSTK1, GTPBP4, H1-6, HAUS5, HECA, HIF1A, HMGCS1, HMHB1, HNF1B, HPF1, HR, HTR6, HTR7, ICMT, IDH3G, IFNA10, IFT74, IL11RA, INO80B, INPP5D, IQCC, ITSN2, JADE2, KCNA4, KCNC2,
KCNQ3, KIF15, KIF18A, KIF4A, KIR3DX1, KLHL11, KPNA6, KRT35, KRT38, L1CAM, LEPR, LOC100287590, LOC254896, LRRC20, LY75, LYPLA2, LYPLA2P1, MAP1LC3C, MAP2K2, MAP7D3, MBNL1, MID1IP1, MNMIP1, MRPL46, MRTFA,
MTIF2, MTUS2, MYCNOS, NAA80, NABP2, NAE1, NDC1, NDUFAF5, NEIL3, NELFB, NIPSNAP1, NOC2L, NPPB, NSL1, NUFIP1, NUP160, NUP205, NUP88, OPCML, OR2J3, OR7A17, OR7E36P, ORC6, PAFAH1B2, PAK2,
PANX1, PARVB, PASK, PAX9, PCNA, PDE1C, PDSS2, PGK1, PHF1, PHTF1, PIGC, PIK3C2A, PKM, POLR2C, POMC, PPP2R5A, PPP3CB, PRIM1, PRORP, PROS1, PRSS2, PSAT1, PSG9, PSMD5, PUM3,
QTRT2, RAB1A, RAB26, RAD51, RBM26, RCC1L, RFK, RGS3, RHBG, RNFT2, RPAP1, RPL22, RPL23A, RPL32, RPL36A, RPL39, RPL41, RPL7A, RPS18, RPS2, RPS23, RPS24, RRP7A, SAGE1, SCARB1,
SCLY, SCP2, SDAD1, SDC1, SDF4, SDHC, SEC23A, SEC24C, SELENOF, SEM1, SEPHS1, SERINC1, SFXN3, SIRPB1, SLC27A5, SLC36A1, SLC5A5, SMAGP, SMIM8, SMPD1, SNRK, SNRPC, SNX3, SNX4, SNX7,
SPAG9, SPATS2L, SPC25, SPIN1, SS18L2, STAT4, STK11, STMN2, TADA3, TARBP2, TBC1D8, TBCB, THAP1, THOC7, THTPA, TINF2, TKFC, TM2D1, TM9SF3, TMEM109, TMEM14A, TMEM168, TMEM43, TMEM97, TMPO,
TMPRSS5, TNFAIP1, TNFRSF1A, TOP3A, TPGS2, TRAF3IP2, TSNAX, TSPYL2, TTC1, TUBA4A, TYR, TYW2, UBE2S, UQCRC1, USF2, USH1C, UTP18, VPS35L, XKR8, XYLB, ZC4H2, ZDHHC18, ZFP30, ZNF197, ZNF428
